Organism: Homo sapiens
Source: Enrichr library LINCS L1000 Chem Pert Consensus Sigs
Set type: genes differentially expressed after treatment with a drug or compound
Resource: https://maayanlab.cloud/sigcom-lincs/#/Download

Up-regulated or higher (244):
CSRP3, OGN, LRRC17, SS18, ZNF160, ZBTB18, SCAF11, IFI27, BIN1, ZNF426, FHOD3, SRPX, RET, MRPS10, PPP1R13B, TUBB2B, IFI16, NR2F6, PLCB1, RNASE6, IFIT1, IFI44L, CD9, HSPB8, NAV3,
ANKRD10, ALDH2, GSPT2, FAM171A1, SCG2, UEVLD, MB, ZNF593, PRR7, YTHDF1, MED6, CTSS, TMEM11, LGALS9, CITED2, ZNF274, ABCC4, CALML5, HSPA8, NIP7, DPYSL2, OSR2, IFIT3, CLU, OSBPL3,
CADM1, LGALS3, RRAS2, ACTA1, CXCL14, PTPRN2, AKIRIN1, SCGB2A1, STEAP3, DSC1, ARG2, CACNA2D2, NVL, PRPF4, TOB1, PUDP, GCH1, EHF, HOMER2, KLHL21, TNNC1, RASSF2, GREB1, CANT1, GPR65,
TMEM45A, PCNA, GALNT6, DDX60, UFM1, TRIB2, IRF7, ISG15, LY6E, VPS28, SCNN1A, DRC9, CYP1A1, SLN, MYBPC1, SAMHD1, MS4A6A, TIGAR, TOX3, CREB3L1, TASP1, NR4A1, GSTZ1, AP1S2, PALMD,
TPM3, CLEC7A, NAAA, MYH1, RBM34, ZNF124, GSDME, CYBB, ZNF140, HAUS2, CST3, TNNC2, IL11, PSPH, MLF1, TTN, ZNF430, TAOK3, TLR7, SLC22A4, IL6R, CYP4B1, S100A6, CHRDL1, IFI44,
ALOX15B, AQP3, PTN, TPPP3, PKIA, FOLR1, PTGER2, TLR4, DLK1, SFRP1, MX1, EBAG9, MAGEF1, PIGB, CXCL11, CEACAM5, TNFSF10, NSG1, ATP6V1B2, USP13, TOMM20, CKM, ZNF45, SMS, CSTA,
TRIM68, CDC42EP4, NREP, OGFRL1, TRIM22, SPATA7, PHLDA2, RBM3, PIR, ENO3, TMEM255A, TUFT1, G3BP1, STAR, ZYX, THBS4, POPDC3, MARCKSL1, PCSK1N, ZKSCAN1, ZFPM2, CDC25B, IFI6, DCN, MYL2,
FLRT3, CDC42EP3, OGFOD1, ATP8B1, CAPN2, LYPD1, SFRP4, FAR2, MYH2, RNASET2, TAF7, UST, RAB2A, SLC34A2, SNRPB2, SHCBP1, TGFA, CCT2, CALCA, GMPR, ASCL1, NQO1, WFDC2, RBP1, TUBB2A,
KLHL41, ARHGAP6, KIF3B, C7, ANXA2, SPARC, PAK1IP1, SLC19A2, GPRC5B, TMX4, LIFR, DPYSL3, SLITRK5, ZMAT3, IL7, CRK, WT1, FAIM2, ANK2, COG7, HERC6, CCR2, INAVA, LAMP5, NRIP3,
PDGFRL, ZNF551, CHAC1, MYL1, RRAD, RAB3B, HERC5, APOD, MEIS2, NDNF, BTG2, ISG20L2, SPAG1, SYBU, NLGN4X, NR4A2, TSPAN8, MATN2, MDK

Down-regulated or lower (243):
SERPINB9, SRGN, CXCL8, HINT1, CLNS1A, TAF15, NDUFB3, CYBRD1, TAC1, MMP7, TRAPPC3, S100A9, SH3GLB2, PGF, KRT17, CYTL1, CPS1, KIAA0753, PCSK6, PENK, GPI, CA2, ENPP2, MSL1, LSM5,
SPINK2, TGM2, TSPAN13, MKNK1, CD36, PLAT, JCHAIN, SLC12A7, CXCL5, POU4F1, FSTL3, UQCRQ, CCNB1, TMPRSS11E, REG3A, AP2B1, SCD, EDN3, CHI3L2, RTL8C, KLF9, CLC, ABCB1, ECHDC2, SLCO4A1,
DDX17, AQP1, FLNB, SERPING1, PLK2, CD200, FUBP1, HYOU1, CRABP2, PLCB3, NNMT, TRIP13, TSPAN7, POLG2, COL4A5, AGT, ACTN1, FTH1, PITPNC1, CCL18, GALNT7, EFHD1, TBX3, PAK1, COL15A1,
TIMP3, GLUL, MMP12, LAIR1, STAB1, SRSF5, CFLAR, CTSZ, MYO1B, CALM3, REXO2, DLAT, NDUFB6, ALDH1A2, DSP, PLVAP, G6PD, CCDC86, LEF1, CXCL6, TPST2, ATP5MC3, PI3, TESMIN, MRPS30,
UGDH, CD2AP, ZNF395, TCF4, CPVL, NDUFC1, A2M, SERPINA3, S100A8, RGS4, CD53, HTRA2, SLC1A1, KRT18, CDA, GABRE, FAF1, SPRY1, MRPS16, CD52, CHPT1, CX3CL1, FXYD5, GALNT14, GLA,
AKR1C3, PGAM1, NUP155, SPON1, NDUFA8, LDHA, LMO2, LEPR, EFNA1, SSH3, DLX2, FKBP11, GCG, PLSCR4, POU2AF1, TAF9, VCAM1, CHN2, APOLD1, RAPGEF5, SPHK1, NME4, HK2, CLDN15, MMP11,
TIE1, DAAM2, PCK1, ACP6, SST, SNX10, POLR2I, S100P, CA12, ANPEP, LDB2, RETSAT, PLA2G2A, CREBZF, UCHL1, CLCA1, CLDN4, MCOLN1, UGT2B15, HMG20B, UQCR11, SH3GL3, ALG8, LOXL2, CLIC4,
PNISR, TNFAIP3, ABCC1, ALOX5, DMXL2, CREM, PLOD2, PAX5, DLD, MYH10, HMOX1, PTP4A1, COX7A2, FASTKD1, PDE8B, ISLR, MAP7, SCUBE2, DNAJA3, ACAT1, ATP5PF, LRRC32, RASGRP3, RPA3, SRC,
PRAME, GM2A, CD69, ABCC5, SLC2A10, SERPINI1, NPR3, UGT2B17, SLC4A4, AGR2, MTUS1, WSB1, GOLGA8A, SMARCA1, GNAS, MTHFD1, PLIN2, SEMA6A, WIPF1, AKR1C2, CSAD, TIMM8B, TARBP1, THY1, SKP1,
GANAB, PLPP3, IPO13, MBD4, PDE2A, ARF3, FNBP1, PLAU, TMEM259, FLT1, SCRG1, ADA, REG1A, ID3, ANXA11, RAD23B, FBN2, EMX2

Gene set: SF-11
